LJP008 MCF7 24H-PFI-1-3.33
Homo sapiens, Enrichr library LINCS L1000 Chem Pert

Set type: genes differentially expressed after treatment with a drug or compound
Resource: https://clue.io/

Up-regulated or higher (100):
VIM, ADGRG2, CD24, ANOS1, PNMA2, FZD5, LITAF, LGR4, H2BC5, ASMTL, TSKU, RGS5, SC5D, VNN1, KIF5C, CXCR4, AGR2, DDIT4, JAK1, TFAP2A, TENT5A, MMP12, JAG1, ASAH1, CD55,
STC1, GSTM3, BEX1, ANXA3, EPAS1, ZSCAN18, ALDH2, SRGN, RCAN2, RPS4Y1, TKT, GPC4, RPS5, ADAMTS5, EFEMP1, CSF2RB, TNFRSF12A, GJA1, FZD7, SPINK2, TSPAN3, GATA6, ID1, CDC42, ITGB2,
CIRBP, FSTL1, FLRT2, AKR7A2, LGALS4, APPBP2, DUOX2, BANK1, YWHAB, ADO, PTPRK, MARCKSL1, HLA-DQA1, TCTA, SLAMF7, SEMA3C, KCTD12, MSN, TRAPPC6A, PAPSS2, LPCAT1, H1-2, AMIGO2, VCL, OLFM4,
NID2, PPP2R5E, NXF3, TOMM34, H2AC6, COL14A1, AGL, AGT, TTC3, RTN1, CORO1A, NRG1, MEST, MATN2, CYP4B1, HOPX, ZNF318, FOXN3, ISOC1, PBX3, PPP1R3C, ACO2, WWC3, PTGER4, BASP1

Down-regulated or lower (69):
AMACR, ANKRD36B, APOBEC3B, ATF5, C1S, CA12, CD200, CDC20, CDK2, CENPU, CKS2, COPS7A, CST3, CXCL14, EMX2, ESR1, FARP1, FAS, GPM6B, GRIA2, ICAM3, IER3, IGFBP2, ISG15, KIF14,
LGALS3BP, LOC100505650, LONP2, LTF, MAL, MAST4, MRPL15, MT1HL1, MYL6B, MYO5C, NETO2, NR2F2, NSDHL, PAM, PCLAF, PCNA, PLCB1, PLSCR3, PLTP, POLE2, RAD51AP1, RGS10, RRM2, SCGB1D2, SCGB2A1,
SERPINA1, SERPINA3, SHCBP1, SLC43A3, SNX10, SORBS2, SORBS3, SPDEF, SYNGR2, TEX10, TF, TNS3, TPBG, TPD52L1, TRIM14, UGT2B28, VCAN, VOPP1, XIST
